Organism: Homo sapiens
Source: Enrichr library RummaGEO DrugPerturbations 2025
Set type: genes differentially expressed after treatment with a drug or compound
Resource: https://rummageo.com/

Up-regulated or higher (1424):
ABAT ABCA3 ABCA7 ABCC6 ABHD12 ABHD15 ABHD2 ABTB1 ACAA1 ACAD11 ACAP3 ACER3 ACLY ACSM3 ACSS2 ACTR1B ADA2 ADAMTS10 ADAMTSL4 ADAP2 ADCY7 ADCY9 ADD3 ADGRA2 ADGRE1
ADGRE5 ADGRL3 ADI1 ADRB2 AGO4 AHNAK AHNAK2 AHRR AIFM3 AK9 AKAP13 AKAP9 AKR1A1 ALAD ALAS1 ALCAM ALDH2 ALDH3B1 ALDH6A1 ALDOC AMY2B ANG ANK1 ANKHD1 ANKRD10
ANKRD13A ANKRD36 ANKRD44 ANO10 ANO8 ANPEP ANXA1 ANXA2 ANXA4 ANXA5 ANXA6 ANXA8L1 ANXA9 AOAH AP1G2 AP1S2 AP5B1 APAF1 APBB1IP APBB3 APH1B APOLD1 ARAP1 ARF5 ARFGAP3
ARHGAP1 ARHGAP25 ARHGAP27 ARHGAP30 ARHGAP31 ARHGAP8 ARHGAP9 ARHGEF10L ARHGEF11 ARHGEF18 ARHGEF2 ARHGEF40 ARHGEF9 ARID5A ARID5B ARL2BP ARL6IP5 ARMH1 ARPC5 ARRB1 ARRDC3 ARSA ARSD ARSG ASAH1
ASIC3 ASPDH ASRGL1 ATF6B ATG16L2 ATM ATOSA ATP10D ATP11A ATP2B4 ATP6AP1 ATP6V0A1 ATP6V0D1 ATXN7L1 ATXN7L3B AZU1 B2M B3GALT4 B4GALT1 BBC3 BBS2 BCAS3 BCL2L14 BHLHE40 BIN2
BIRC3 BLOC1S3 BLTP1 BLVRA BLVRB BMF BMP8B BNIP3L BPHL BPI BRD10 BTG2 BTN3A1 BTN3A3 C11orf21 C12orf57 C12orf76 C15orf62 C19orf38 C1orf54 C1RL C22orf39 C2orf81 C2orf92 C3
C3orf62 CACNB3 CALCOCO1 CALHM2 CALHM5 CALM1 CAMK1D CAMKK2 CAPN1 CAPN2 CAPN3 CAPNS1 CARD16 CARD6 CASP1 CASP10 CASP2 CBFA2T2 CBL CBX5 CCDC126 CCDC136 CCDC14 CCDC149 CCDC159
CCDC69 CCDC88B CCDC92 CCM2 CCNA1 CCNDBP1 CCNG1 CCNG2 CCNL2 CCR1 CCR2 CCSAP CCSER2 CD180 CD244 CD300C CD302 CD37 CD4 CD44 CD53 CD58 CD68 CD70 CD74
CD84 CD86 CD99L2 CDC42EP3 CDC42SE1 CDH23 CDK2AP2 CDK5RAP3 CDKN2C CDPF1 CDS2 CEBPG CELSR3 CENPI CEP44 CERS6 CES1 CES3 CFAP44 CFLAR CFP CHFR CHGB CHI3L1 CHKB
CHMP1B CHMP4B CHORDC1 CHPF2 CHST2 CIBAR1 CIC CILK1 CIROZ CLCN6 CLEC12A CLEC4E CLIC2 CLIP1 CLIP2 CNDP2 CNN2 CNOT8 CNTRL COG4 COL9A2 COLEC11 COPA CORO1B CPM
CPPED1 CPQ CPT1B CR1 CREB3L4 CREBZF CREG1 CROCC CRTAM CRTAP CRYBG1 CRYBG3 CSF1R CSF2RA CSF2RB CSF3R CSRP1 CSTA CSTB CSTF2T CTBS CTDSP2 CTNNA1 CTNNBIP1 CTSD
CTSH CTSK CTSL CTSO CTSS CTSZ CUEDC1 CUL7 CUL9 CX3CR1 CXCL10 CXCR1 CXCR4 CYBRD1 CYLD CYP1B1 CYP20A1 CYP26A1 CYP26C1 CYP2C19 CYP4V2 CYP51A1 CYTH1 CYTH2 CYTH4
CYTIP DAG1 DAGLB DALRD3 DAPP1 DBI DCAKD DCTN2 DDB2 DDX17 DDX60 DDX60L DEAF1 DENND10 DENND1C DENND4B DENND5A DENND6A DENND6B DERL3 DES DGAT2 DGKA DGLUCY DHCR24
DHCR7 DHRS12 DHRS4 DHRS4L2 DHRS9 DIAPH1 DISC1 DLC1 DNAAF9 DNAH1 DNAJB2 DNAJB9 DNAJC4 DNAJC5 DNASE1L1 DNASE2 DNHD1 DOCK11 DOK2 DOP1A DPEP2 DPYD DPYSL2 DRAM1 DSN1
DST DTX3L DUSP10 DUSP22 DUSP3 DUSP8 DYNC1I2 DYNLT2 E2F2 ECH1 ECM1 EDEM2 EDIL3 EEF1G EEIG2 EFCAB14 EFNA4 EGFL7 EID1 ELANE EMILIN2 EMP3 ENHO ENTPD1 EPG5
EPHB1 EPHX1 EPM2AIP1 ERAP1 ERC1 ERC2 ERG28 ERGIC3 ERMAP ERMP1 ERN1 ERV3-1 ESR2 ESYT1 ETFBKMT EVI2A EVI2B EXOC4 EZH1 F11R FA2H FABP2 FADS2 FAM111A FAM117A
FAM20C FAM219B FAM228B FAM234A FAM50A FAM76A FAM86B2 FAT2 FBN1 FBP1 FBXL17 FBXL3 FBXL5 FCAR FCER1G FCGR1A FCGR2B FCGR2C FCHO1 FDFT1 FDPS FES FGD2 FGD3 FGF17
FGR FIG4 FKBP5 FLII FLNA FLOT2 FLT3 FMNL1 FMO5 FNIP1 FNIP2 FNTA FOSL2 FOXP2 FRRS1 FRY FSCN1 FUCA1 FYB1 FYN FZD2 GAA GAB2 GAB3 GABARAP
GALNT10 GALNT3 GAS7 GCA GCNT1 GDI1 GGPS1 GGT7 GIMAP1 GIMAP2 GIMAP4 GIPC2 GJD3 GK5 GLG1 GLIPR1 GLIPR2 GLS2 GM2A GMFG GMPR2 GNA12 GNAI2 GNE GNG7
GOLGA1 GOLGA8M GOLGB1 GPAT3 GPAT4 GPATCH2L GPCPD1 GPR108 GPR132 GPR162 GPR183 GPR85 GPRASP2 GPSM2 GRK2 GRN GSAP GSN GSTK1 GSTM2 GSTZ1 GTF2IRD2B GUSB H1-10 H2AC6
H2BC12 H2BC21 H4C15 H6PD HAAO HACD4 HAL HAUS4 HBP1 HCAR3 HCFC1R1 HCK HCLS1 HCN3 HDAC5 HDAC6 HDAC7 HDAC9 HEATR5B HECA HECTD4 HEG1 HELZ2 HERC3 HERPUD2
HEXB HEXD HGSNAT HIGD2A HIP1 HIPK3 HIVEP1 HLA-A HLA-B HLA-C HLA-E HLX HMGCR HMGCS1 HMGN4 HNMT HOMEZ HOOK3 HPS1 HRH2 HS1BP3 HSD17B11 HSD17B7 HSD3B7 HSF4
HSPB1 HSPB7 HSPG2 HYAL3 IAH1 ICA1 ICAM1 ICAM2 ICAM3 ICAM4 IDH2 IDI1 IDS IDUA IER5 IFFO1 IFI16 IFI30 IFIH1 IFITM1 IFNGR2 IGBP1 IGFBP7 IGFLR1 IGSF6
IGSF8 IKBKG IL10RA IL10RB IL12RB1 IL13RA1 IL16 IL17RA IL1B IL1RN IL21R IL27RA IL3RA IL4I1 IMPG2 ING4 INPP5A INPP5K INSIG1 INSR INTS3 INTS6L IQGAP3 IRF2 IRF2BP2
IRF5 IRF9 ISG20 ITGA5 ITGA6 ITGAL ITGAM ITGAX ITGB2 ITGB7 ITLN1 ITM2C ITPK1 ITPR3 JAK2 JAKMIP3 JAML JOSD1 JUN JUND KANK2 KAT2B KATNAL1 KBTBD11 KCNE1
KCNE3 KCNJ13 KCNK6 KCNQ1 KCTD7 KDM4C KIAA0930 KIAA1328 KIF13A KIF3C KIFC2 KLF11 KLF13 KLF3 KLF4 KLF6 KLF7 KLF9 KLHDC2 KLHL22 KLHL24 KLHL42 KLHL5 KLHL6 KLHL9
KMO KMT2C KMT2E KRCC1 L3MBTL4 LACC1 LACTB LAIR1 LAPTM4A LDLR LDLRAP1 LEPROT LFNG LGALS1 LHPP LILRA2 LILRB1 LILRB2 LILRB4 LINGO3 LLGL2 LMBR1 LMF2 LMNA LMNTD2
LMO2 LMO7 LMTK3 LNPEP LONP1 LOXL3 LPAR2 LPIN1 LRMDA LRRC25 LRRC37A3 LRRC66 LRRK1 LRRK2 LRSAM1 LSP1 LTK LY86 LYRM9 LYST LZTS1 M1AP MACF1 MACROH2A1 MAGED2
MAGEF1 MALT1 MAML2 MAML3 MAN1B1 MAN2A2 MAN2B2 MANBA MANSC1 MAP3K12 MAP3K6 MAP3K8 MAP4K5 MARCHF1 MARCHF2 MARCHF9 MARCO MARVELD1 MAST3 MATCAP1 MAU2 MBOAT1 MCEMP1 MCUB MDFIC
MED13L MEFV MEIS3 METTL25B MFSD1 MFSD6 MGST3 MICA MICAL1 MICB MIEF2 MIF4GD MIMS2 MINDY1 MLXIP MMAB MMP17 MMP24 MMUT MOB2 MOB3C MOGAT2 MON2 MOV10 MPC2
MPEG1 MPPE1 MPZL1 MROH1 MS4A6A MS4A7 MSH5 MSMO1 MSR1 MTHFR MTMR10 MTMR14 MUC1 MUSK MVD MVK MVP MX2 MXD1 MXD3 MXD4 MXRA8 MYBPH MYCL MYD88
MYH15 MYL12A MYL6 MYO1E MYO1F MYO1G MYO5A MYO7B MYO9A MYOF MZF1 N4BP2L1 NAA80 NAAA NADK NADSYN1 NAGA NAGK NAPEPLD NAT8 NAV3 NBEAL2 NBPF10 NBPF11 NBPF12
NBPF19 NCAPG NCF2 NCKAP1L NCOA3 NCR3LG1 NCSTN NDFIP1 NEK8 NFAM1 NFE2 NFKB2 NFKBIA NFKBIZ NHLRC3 NHSL2 NIBAN2 NID1 NIPSNAP3A NIT1 NKG7 NLRC4 NLRP1 NLRP4 NLRX1
NMNAT1 NMRK1 NNT NOTCH1 NOXA1 NPC1 NPC2 NR4A1 NR4A3 NRAS NRBP1 NRGN NRM NRN1 NRROS NSDHL NUCB1 NUDT14 NXF1 NXPE3 OAS1 OCEL1 OGT OLIG1 OPA3
OPHN1 OPN3 OPRL1 OR2G6 ORAI3 OS9 OSBPL11 OSBPL1A OSBPL2 OSCAR OSGEP OXCT2 P2RX1 P2RX7 P2RY2 P2RY6 PABIR3 PACS1 PACS2 PAQR6 PAQR8 PARP14 PBXIP1 PCBP1 PCDH12
PCDHA6 PCF11 PCIF1 PCMTD1 PCNX4 PCYOX1 PCYOX1L PCYT1A PDE1B PDE4A PDE4DIP PDGFA PDIA2 PDZD7 PEAK1 PECAM1 PEDS1 PER3 PFKFB4 PGAP3 PGM2L1 PGM3 PGPEP1 PHACTR2 PHF11
PHF21A PHYH PI4KA PICK1 PIGC PIK3C2A PIK3IP1 PIK3R5 PIKFYVE PILRA PIP4P1 PIWIL4 PKN1 PKN2 PLAGL1 PLAU PLAUR PLB1 PLCB1 PLCB2 PLCL1 PLD2 PLD3 PLD4 PLEC
PLEKHM1 PLEKHM2 PLOD1 PLP2 PLSCR3 PLXDC2 PLXNA2 PLXNA3 PLXNB2 PLXND1 PM20D1 PMP22 PNKD PNPLA7 PNPLA8 PNRC1 POLH POLI POMT2 POU2F2 PPCS PPM1J PPM1K PPM1L PPP1R18
PPP1R3E PPT1 PRAG1 PRAMEF19 PRCP PREX1 PRICKLE1 PRIMPOL PRKAG2 PRKAR2B PRLHR PRMT2 PROS1 PRSS36 PSEN1 PSKH1 PTGER4 PTGS1 PTK6 PTP4A3 PTPN18 PTPN6 PTPRC PTPRE PTPRH
PTPRJ PTPRU PTRHD1 PTTG1IP PTX3 PXDN PXMP4 PYCARD PYM1 QARS1 R3HDM2 RAB31 RAB32 RAB33B RAB37 RAB3D RAB40B RAB5B RAB7B RABAC1 RABGGTA RAD9B RALB RAP1GAP2 RAP1GDS1
RAP2B RAPGEF1 RARA RASA3 RASA4 RASA4B RASSF1 RASSF7 RBL2 RBM47 RBM5 RCAN3 RCBTB2 RCSD1 RECK RECQL RENBP RET RETREG3 RFFL RFX5 RGS10 RGS19 RGSL1 RHOA
RHOBTB2 RHOC RICTOR RIMBP3 RIMBP3C RIMKLA RIN2 RIPK1 RIPOR2 RMI2 RNASE6 RNASEH1 RNF103-CHMP3 RNF130 RNF135 RNF146 RNF168 RNF170 RNF19B RNF213 RNFT1 RNPC3 ROGDI RPL12 RPL3
RPL41 RPS18 RPS27 RRAS RRM2B RSPH3 RSRP1 RUBCN RUSC1 RUSC2 S100A10 S100A13 S100A4 S100A6 S100A8 S100A9 S1PR4 SAMD9L SAMHD1 SANBR SARAF SASH1 SC5D SCAMP2 SCARA3
SCARB2 SCGB1D1 SCO2 SCPEP1 SCYL3 SDCBP SDCCAG8 SEC14L2 SEC22C SEC23A SEC24D SEC31B SELPLG SEMA4A SEMA4B SEPSECS SERGEF SERINC1 SERINC2 SERPINA1 SERPINB1 SERPINB8 SETDB1 SFI1 SFT2D2
SFTPA2 SFXN3 SGK3 SGMS2 SH2B3 SH2D3C SH3BGRL SH3BP2 SH3BP5 SH3D19 SH3GLB1 SH3KBP1 SH3TC1 SH3YL1 SHFL SHTN1 SIAE SIDT1 SIDT2 SIGIRR SIGLEC14 SIRPB2 SKAP2 SKIL SLAMF9
SLC11A1 SLC11A2 SLC12A9 SLC13A3 SLC16A6 SLC17A5 SLC1A4 SLC24A4 SLC25A1 SLC25A24 SLC25A29 SLC25A37 SLC25A45 SLC26A1 SLC26A6 SLC27A3 SLC29A2 SLC2A3 SLC2A6 SLC35A5 SLC35E2B SLC36A1 SLC37A1 SLC37A2 SLC38A12
SLC43A2 SLC44A1 SLC49A4 SLC4A3 SLC4A8 SLC50A1 SLC66A3 SLC67A1 SLC68A1 SLC71A1 SLC7A8 SLC8A1 SLCO3A1 SLFN11 SLFN5 SLPI SMAD3 SMARCA2 SMARCD3 SMC6 SMIM14 SMIM29 SMPDL3A SNAP29 SNN
SNTB1 SNX17 SNX18 SNX20 SNX24 SOAT2 SORBS3 SORL1 SORT1 SP100 SP8 SPAG7 SPG11 SPIB SPINT1 SPON2 SPSB3 SPTAN1 SPTLC2 SQLE SQSTM1 SRD5A1 SREBF2 SRGAP2B SSH2
SSH3 ST3GAL5 ST7L STAC3 STARD4 STARD5 STARD8 STARD9 STAT2 STAT5A STAT5B STAT6 STIM1 STING1 STK10 STK38 STPG2 STRADA STX2 STX3 STX5 STX6 STX7 SUCO SUGP2
SULF2 SUMF2 SUN1 SUN2 SUSD6 SV2C SYCP2 SYN2 SYNE3 SYNGR1 SYNJ2 SZT2 TAFAZZIN TAGAP TAPBPL TBC1D17 TBC1D2 TBCK TBX19 TCF19 TCIRG1 TCTA TDRD7 TEC TECPR1
TEN1 TEP1 TFCP2 TGFBR2 THBS3 TICAM1 TIFA TIFAB TIMP1 TIMP2 TIRAP TJP2 TK2 TLR1 TLR2 TLR6 TLR8 TM7SF2 TMBIM1 TMEM102 TMEM121B TMEM14C TMEM154 TMEM164 TMEM203
TMEM219 TMEM243 TMEM38A TMEM44 TMEM45A TMEM59L TMEM71 TMEM97 TMLHE TMOD2 TMSB10 TMSB4X TMT1A TMUB2 TMX4 TNFAIP2 TNFRSF10B TNFRSF14 TNFRSF1B TNFSF10 TNNT1 TNS3 TNS4 TOM1 TOR2A
TOR3A TOX2 TP53 TP53I13 TP63 TPM4 TPST1 TPT1 TRAF3IP3 TRANK1 TRAPPC1 TRAPPC6A TRAPPC9 TRHDE TRIM21 TRIM22 TRIM38 TRIM66 TRIM7 TRIOBP TRPV2 TSC22D3 TSGA10IP TSPAN32 TTC13
TTC7A TTLL3 TUBA1A TUBB2A TUBB2B TUBGCP6 TXNIP TYK2 TYROBP UBA7 UBASH3B UBE2W UBL7 UBN2 UBQLN2 UCP2 UFC1 UHRF2 UNC13A URAD USP3 USP48 UTRN VAMP3 VAMP4
VANGL1 VCL VENTX VIM VPS13B VPS13C VPS26C VPS28 VPS29 VPS37C VPS50 VSIR VWA5A WASHC1 WASHC3 WBP1 WBP2 WDFY2 WDFY4 WDR11 WDR13 WDR37 WDR41 WDR44 WDR47
WDR54 WDR91 WDTC1 WIPI1 WSB1 XRN1 XYLT1 YIPF3 YPEL5 YWHAH ZBED6 ZBTB22 ZBTB37 ZBTB42 ZBTB47 ZC3H12C ZC3H6 ZFC3H1 ZFHX3 ZFP36 ZFP36L2 ZFYVE21 ZFYVE28 ZMAT1 ZMIZ2
ZMYND10 ZNF141 ZNF217 ZNF274 ZNF277 ZNF319 ZNF333 ZNF362 ZNF385A ZNF518A ZNF589 ZNF641 ZNF710 ZNF736 ZNF75D ZNF763 ZNF780A ZNF789 ZNF816 ZNF84 ZNF862 ZSWIM7 ZSWIM8 ZYX

Down-regulated or lower (380):
ABCA1, ABCD1, ABCD3, ABCF1, ADGRG5, ADM2, AGO2, AGPAT5, AHSA1, AK6, ALDH18A1, ALDH9A1, AMMECR1L, ANKRD27, ANP32A, ANP32B, AP1S3, ARIH2, ATF4, ATP5F1A, ATP5F1B, ATP5MK, BATF3, BCAP31, BCCIP,
BCLAF1, BLMH, C1QBP, C8orf33, C9orf78, CACNA2D4, CACYBP, CCDC59, CCT3, CCT4, CCT5, CCT6A, CCT7, CDC20, CDCA3, CDK12, CEP41, CHCHD4, CHD4, CHORDC1, CIAO2A, CKS2, CLNS1A, CNBP, COPS6,
COQ2, COX6B1, CSNK2A2, CSTF3, CTPS1, CUL3, DCUN1D5, DDX27, DDX3X, DDX42, DDX46, DDX49, DDX56, DESI2, DHX15, DHX33, DHX9, DKC1, DNAJA1, DNAJA2, DNAJB6, DNAJC2, DNAJC5, DNTTIP2, E2F3,
EBNA1BP2, EEF1E1, EIF2S2, EIF3A, EIF3B, EIF3I, EIF4E, EIF4G1, EIF5, EIF5B, ELAVL1, EMG1, ENO1, ENOPH1, ERCC2, ERGIC1, ETF1, FAM162A, FAM168B, FARP2, FARSB, FKBP1A, FKBP4, FTSJ3, FUBP1,
FXN, GALE, GALNT2, GATA2, GBE1, GCLM, GEMIN5, GET1, GFI1, GFM1, GHITM, GLRX3, GNPDA1, GPT2, GRPEL1, GRWD1, GSPT1, GTF2F2, GTF3A, GTF3C2, GTPBP4, GUF1, HAPSTR1, HMGB3, HMGN2,
HNRNPA1, HNRNPA2B1, HNRNPA3, HNRNPC, HNRNPH3, HNRNPK, HNRNPM, HNRNPR, HSP90AA1, HSP90AB1, HSP90B1, HSPA4, HSPA5, HSPA9, HSPD1, HSPH1, IKBKE, ILF2, ILF3, IMP4, INTS14, IPO4, IWS1, JMJD4, JPT2,
KATNB1, KHDRBS1, KPNB1, KRR1, LARP1, LAS1L, LDHA, LDHB, LGALS12, LIAS, LMTK2, LRP5, LRRC59, LSM14B, LYAR, MAD2L1, MAP2K2, MAPKAP1, MARS1, MCM4, MED16, MEMO1, MFN2, MPHOSPH10, MPO,
MRPL18, MRPL20, MRPL3, MRPS15, MRTO4, MTHFD1L, MTREX, MYBBP1A, MYLIP, NAA25, NAA50, NAE1, NASP, NAT10, NAXE, NCAPD3, NCS1, NDUFB3, NDUFS3, NECTIN1, NME1, NOLC1, NOMO1, NOP14, NOP56,
NPM1, NR1D2, NSD2, NUP93, NUTF2, PA2G4, PARL, PARP1, PCCB, PDCD11, PDCD7, PEBP1, PES1, PFDN4, PFKM, PGAM4, PGAM5, PHACTR3, PHB1, PHB2, PHGDH, PIK3CG, PLK1, PMPCA, POLR2C,
POLR2D, POMP, PPAN-P2RY11, PPIF, PPP2R1B, PPP4R2, PRDX1, PRDX5, PRKAR2A, PRMT1, PRMT5, PRPF19, PRRC2C, PSMA3, PSMA4, PSMA5, PSMB1, PSMB4, PSMB7, PSMC5, PSMD11, PSMD13, PSMD14, PSMD2, PSMD3,
PSMD4, PSMD6, PSMD7, PSMD8, PSME3, PTPN11, PTPN7, PWP2, RAD23B, RAI1, RAN, RANGRF, RBM12, RBM14-RBM4, RBM17, RBM28, RCC1, RCC2, RCL1, RFLNB, RNASEH1, RNPS1, RPF2, RPL7L1, RPP14,
RPRD1B, RRP1B, RUVBL1, RWDD4, SATB1, SBNO1, SELENOI, SEPHS1, SERBP1, SERPINB2, SET, SFPQ, SFXN1, SHMT2, SIRPB1, SLBP, SLC16A1, SLC1A5, SLC25A21, SLC29A1, SLC36A4, SLC38A1, SLC38A5, SLC39A14, SLC43A3,
SLC6A9, SLC7A1, SLC7A2, SLC7A5, SLIRP, SMARCA4, SMIM15, SNRNP200, SNRPA1, SNRPC, SOD1, SORD, SPART, SPCS1, SRSF1, SRSF11, SRSF5, SSB, SSBP1, SSRP1, ST3GAL4, STARD7, STIP1, STOML2, STRBP,
SUPV3L1, TACC3, TACR1, TARDBP, TBL3, TCP1, TERF2IP, TESC, TFB2M, THAP4, THRAP3, TIMCC, TIMM21, TM7SF3, TMCO1, TOMM20, TOP1, TPI1, TRA2B, TRAP1, TRERF1, TRIM28, TSR1, TTC1, TUBA4A,
TUBG1, TUFM, TWNK, TXNDC5, TXNL4A, TXNRD1, TYMS, UBB, UBE2G1, UBE2V2, UBQLN4, UQCR10, USP22, UTP18, VCP, VDAC1, WT1, XPO5, XPO6, XRCC6, YARS1, YBX1, YRDC, YWHAE, YWHAG,
ZBED4, ZC3H15, ZC3HAV1, ZNF121, ZNF664

Set: GSE240439 1 V 3 DECITABINE HUMAN
Study: GSE240439
